Tubastatin A
Homo sapiens, Harmonizome dataset DeepCoverMOA Drug Mechanisms of Action

Link: https://pubchem.ncbi.nlm.nih.gov/compound/49850262
Set type: drug perturbation
Association: gene-small molecule associations by differential expression of gene following small molecule perturbation
Measurement: protein expression by mass spectrometry

High expression (100):
- ZG16B (zymogen granule protein 16B)
- PIP (prolactin induced protein)
- HBB (hemoglobin subunit beta)
- AZGP1 (alpha-2-glycoprotein 1, zinc-binding)
- LZTS1 (leucine zipper tumor suppressor 1)
- ARHGDIB (Rho GDP dissociation inhibitor beta)
- NUCB2 (nucleobindin 2)
- SLC6A8 (solute carrier family 6 member 8)
- PREX1 (phosphatidylinositol-3,4,5-trisphosphate dependent Rac exchange factor 1)
- VIM (vimentin)
- S100A2 (S100 calcium binding protein A2)
- RPL26 (ribosomal protein L26)
- FGB (fibrinogen beta chain)
- FN1 (fibronectin 1)
- MERTK (MER proto-oncogene, tyrosine kinase)
- GRID1 (glutamate ionotropic receptor delta type subunit 1)
- B2M (beta-2-microglobulin)
- LCP1 (lymphocyte cytosolic protein 1)
- DUOX1 (dual oxidase 1)
- OSBPL1A (oxysterol binding protein like 1A)
- CA8 (carbonic anhydrase 8 (inactive))
- SLC39A3 (solute carrier family 39 member 3)
- CFAP57 (cilia and flagella associated protein 57)
- HIVEP1 (HIVEP zinc finger 1)
- PPP1R14C (protein phosphatase 1 regulatory inhibitor subunit 14C)
- SPSB3 (splA/ryanodine receptor domain and SOCS box containing 3)
- CLU (clusterin)
- KMT2C (lysine methyltransferase 2C)
- DDAH2 (DDAH family member 2, ADMA-independent)
- LMO7 (LIM domain 7)
- ARHGEF28 (Rho guanine nucleotide exchange factor 28)
- DCHS2 (dachsous cadherin-related 2)
- MAP2 (microtubule associated protein 2)
- OSGIN2 (oxidative stress induced growth inhibitor family member 2)
- TSPAN31 (tetraspanin 31)
- PITX1 (paired like homeodomain 1)
- COX16 (cytochrome c oxidase assembly factor COX16)
- KLHDC10 (kelch domain containing 10)
- ELAPOR2 (endosome-lysosome associated apoptosis and autophagy regulator family member 2)
- TNFAIP1 (TNF alpha induced protein 1)
- CTNND2 (catenin delta 2)
- IQGAP2 (IQ motif containing GTPase activating protein 2)
- CCDC102A (coiled-coil domain containing 102A)
- TLE2 (TLE family member 2, transcriptional corepressor)
- DOT1L (DOT1 like histone lysine methyltransferase)
- ITGB3BP (integrin subunit beta 3 binding protein)
- STK17B (serine/threonine kinase 17b)
- CST3 (cystatin C)
- CR2 (complement C3d receptor 2)
- UBE2S (ubiquitin conjugating enzyme E2 S)
- GM2A (ganglioside GM2 activator)
- RBAK (RB associated KRAB zinc finger)
- CIZ1 (CDKN1A interacting zinc finger protein 1)
- F13A1 (coagulation factor XIII A chain)
- CORO1A (coronin 1A)
- HEXD (hexosaminidase D)
- CADPS2 (calcium dependent secretion activator 2)
- SPATA31D1 (SPATA31 subfamily D member 1)
- SLC38A9 (solute carrier family 38 member 9)
- DEPDC7 (DEP domain containing 7)
- DPP4 (dipeptidyl peptidase 4)
- NDUFA13 (NADH:ubiquinone oxidoreductase subunit A13)
- CRYM (crystallin mu)
- PDLIM3 (PDZ and LIM domain 3)
- CST6 (cystatin E/M)
- HPCAL4 (hippocalcin like 4)
- REEP1 (receptor accessory protein 1)
- SOX7 (SRY-box transcription factor 7)
- BLOC1S4 (biogenesis of lysosomal organelles complex 1 subunit 4)
- P3H2 (prolyl 3-hydroxylase 2)
- FHL1 (four and a half LIM domains 1)
- SEPTIN3 (septin 3)
- HMGB3 (high mobility group box 3)
- KIAA0513 (KIAA0513)
- PLAUR (plasminogen activator, urokinase receptor)
- KCTD12 (potassium channel tetramerization domain containing 12)
- MSLN (mesothelin)
- SPATA13 (spermatogenesis associated 13)
- CALB2 (calbindin 2)
- CNTNAP1 (contactin associated protein 1)
- SEMA4C (semaphorin 4C)
- GPC4 (glypican 4)
- ATXN7L3B (ataxin 7 like 3B)
- SLC7A2 (solute carrier family 7 member 2)
- DNAH5 (dynein axonemal heavy chain 5)
- PALM3 (paralemmin 3)
- EIF5A2 (eukaryotic translation initiation factor 5A2)
- LAMC2 (laminin subunit gamma 2)
- LMCD1 (LIM and cysteine rich domains 1)
- SEMA6B (semaphorin 6B)
- ARSK (arylsulfatase family member K)
- SNTB1 (syntrophin beta 1)
- OPHN1 (oligophrenin 1)
- TMEM200A (transmembrane protein 200A)
- KBTBD8 (kelch repeat and BTB domain containing 8)
- ABHD17C (abhydrolase domain containing 17C, depalmitoylase)
- THAP1 (THAP domain containing 1)
- ZSWIM3 (zinc finger SWIM-type containing 3)
- CGNL1 (cingulin like 1)
- MAD2L2 (mitotic arrest deficient 2 like 2)

Low expression (98):
SGSH MED10 CPTP FAM120C CEP112 COL17A1 PLEKHH2 ATXN7L1 IGFN1 RBKS ISCA2 VAMP8 CDKN1B GRHL1 NOS3 RNF146 RBL2 CALU ZNF12 AKNA ZBTB7B CHKB FTL RAB6D TSPAN6
USF2 ABHD3 ERBB3 TAF10 LSM11 ZC3H12A VGLL4 AASDH AXIN1 MT1X C1orf52 PTTG1IP NEU1 GPD1 H2AC18 NUDT14 PCBD2 HSH2D FBXO44 CCAR2 ZNF653 PHLDA2 TPM4 NRIP1 ADSS1
INTU IFRD1 DDX3Y RNASEH2C MYBPC2 SIGIRR RGL2 NGLY1 GRN ANO8 HKDC1 ABCC3 SRSF9 ABHD2 GGACT BCL9L CRIPT PCDH1 PDCD4 NDUFA11 CLDN3 DYNC2I1 THBS2 KATNBL1 ATOX1
TRIM16 TAB3 SCAMP4 SS18L1 SIX5 C19orf25 SNRPC LAMC3 DTX2 BCOR C6orf47 XRCC5 INPP5E STMN1 IP6K1 ZNF480 ABCC10 MSANTD4 MYLK PPIE TEAD3 DDR1 CYBA
